Gene set: BRD-K35716340_-666_A375_6.0_h_12.0_um
Species: Homo sapiens
Database: Harmonizome dataset LINCS L1000 CMAP Signatures of Differentially Expressed Genes for Small Molecules
Set type: small molecule perturbation
Association: gene-small molecule associations by differential expression of gene following small molecule perturbation
Measurement: gene expression by L1000 assay

Increased expression (12):
- ALDH2 (aldehyde dehydrogenase 2 family member)
- ARHGAP29 (Rho GTPase activating protein 29)
- C3 (complement C3)
- CCN1 (cellular communication network factor 1)
- CCND2 (cyclin D2)
- CHN1 (chimerin 1)
- COL13A1 (collagen type XIII alpha 1 chain)
- PDE4B (phosphodiesterase 4B)
- PTN (pleiotrophin)
- RGS5 (regulator of G protein signaling 5)
- SLC27A3 (solute carrier family 27 member 3)
- TMEM123 (transmembrane protein 123)

Decreased expression (20):
DACT1, GSN, LTBP3, SLC26A2, TSPAN3, CEMIP2, 1060P11.3, SLC1A4, LPL, ANK3, CYTL1, QDPR, EBP, TENT5A, MCUR1, FAH, ENPP2, TSPAN13, GSTM3, CYP1B1
